# CTTNBP2NL

Organism: Homo sapiens
Source: CM4AI KOLF21J CRISPRi Gene Perturbation Atlas, Harmonizome

Up-regulated genes (212):
ACKR3, ACP4, ADIRF, ADORA3, AHSG, AKR7L, ALLC, ALX4, ANKRD2, AOC1, ARL6, ASCL1, BDKRB1, BHLHA9, BMX, BTBD19, C17orf78, C18orf63, C1orf146, C1orf232, C3orf22, C9orf152, CA5A, CASP6, CATSPERT,
CC2D2B, CCDC166, CCDC170, CD8B, CDADC1, CFAP97D2, CHI3L2, CIMIP2A, CIMIP4, CLIP2, CLPP, CNGB1, COX7A1, CREB3L3, CRHR1, CST11, CTCF, CYS1, DDX43, DEFB109B, DEPDC5, DEPP1, DMBT1, DNAI3, DUSP29,
DYNLRB2, EDDM3B, EFCAB9, EGR2, EIF4E1B, ERMN, FAM163A, FCER2, FCGR2A, FETUB, FGF17, FN1, GALNT5, GCKR, GCM2, GCNA, GJA9, GJD4, GMNC, GPRC5A, GRWD1, GTF3C6, HES3, HLA-DMB, HMGB3,
HPR, HSD17B13, ICAM2, IFI35, IFIT1B, IHO1, ISLR2, ISM2, ITIH6, JAGN1, KCNA2, KCNF1, KCNH3, KCNK15, KCNU1, KDM2A, KIAA0753, KLK11, KRT222, KRT86, LAMA4, LAMB3, LAMP5, LIPH, LPAR5,
LRRC26, LTB4R2, LY6K, MAB21L2, MAGEB17, MMP19, MMP26, MR1, MRC1, MSX1, MUC17, MYH13, MYOM3, NANOS3, NIM1K, NOS2, NOX1, NR2F6, NR4A3, NYAP2, OR13G1, PANK3, PAX7, PCDHA3, PCDHA6,
PCDHA8, PCDHAC1, PCDHB9, PDHX, PGA5, PGC, PI16, PIK3C2G, PKHD1L1, PLCZ1, PLEKHG7, PLK1, PNLIPRP1, POTEF, PRR15L, PRR22, PRR35, PRR4, PRRT1B, PSMA8, PSORS1C1, PTGFRN, PTGIR, PTGR1, PTPN7,
RAD9B, RAET1G, RASA4B, RETSAT, RIBC1, RLIG1, RMI2, RNF148, RPL3L, RSPH10B2, RTN4RL1, RUFY4, SBDS, SBSN, SCNN1B, SDR16C5, SERPINA10, SERPINB7, SERPINE3, SH3TC2, SLC11A1, SLC22A8, SLC25A34, SLC2A2, SLC30A2,
SLC36A3, SLC38A3, SLC4A1, SMIM17, SMIM22, SMO, SP7, SPATS1, SPMAP1, SPMIP10, SPMIP3, SULT6B1, SVOP, TAS2R19, TAS2R40, TBX22, TCTN2, TEKTL1, THEM6, TIGIT, TMED4, TMEM275, TMEM42, TMPRSS11D, TPSB2,
TRIL, TRIM55, TTLL2, TTYH3, TXLNA, VWA3B, VWA7, WFDC5, WNT16, WWTR1, ZAR1, ZNF492
